Gene list: CD69
Species: Homo sapiens
Database: Harmonizome dataset LINCS L1000 CMAP CRISPR Knockout Consensus Signatures
Description: CD69 molecule. This gene encodes a member of the calcium dependent lectin superfamily of type II transmembrane receptors. Expression of the encoded protein is induced upon activation of T lymphocytes, and may play a role in proliferation. Furthermore, the protein may act to transmit signals in natural killer cells and platelets. [provided by RefSeq, Aug 2011] (NCBI Entrez Gene Database, 969)
Link: https://ncbi.nlm.nih.gov/gene/969
Set type: gene perturbation
Association: gene-gene associations by differential expression of gene A following perturbation of gene B
Measurement: gene expression by L1000 assay

Increased expression (249):
CXCL14, PLK1, BIRC5, RPS4Y1, TMSB15A, DCXR, FGFR3, CD320, KIF20A, FASN, NNMT, CCNF, DLGAP5, OIP5, NRN1, CCNA2, PAFAH1B3, SLC37A4, SPC25, IMPA2, TRMT5, UGT2B15, CLCA1, POLE2, NT5DC2,
CDCA3, GTSE1, DNASE1L3, NEIL3, NETO2, RNASEH2A, ASF1B, DNAJA3, RPA3, KIF18B, PIMREG, NPY1R, FABP1, UGT2B17, CXADR, BRCA1, PLN, BMP4, ID1, NMU, PCK1, LSM2, CDCA4, AKR7A2, MAGEA3,
SLC47A1, PSRC1, PRKACB, ALDH1A1, NUSAP1, NTS, LIG1, GINS1, MYH11, NDC80, IGFBP1, KIF15, KIF1B, HPGD, CXCL9, ACAT2, CD36, BUB1, HMMR, TMEM38B, KIF4A, TARDBP, TROAP, CCNB2, SLC25A15,
STOML2, CSK, ANP32E, USP7, CEBPA, TMX1, MYBL2, SLCO1B3, MAP7, UGT2B28, DTYMK, ASH2L, LMNB1, SRM, CHKB, CPS1, FOXM1, AURKA, LSM5, HNRNPA3, SLC35E2B, SNRNP40, PRPF4, SLC27A2, ABHD10,
PRDX4, ICMT, UBE2S, ECI2, RCN2, TSPAN4, HBB, RAPSN, NUCKS1, TOP2A, LBR, VBP1, RNPS1, THOC6, TECR, ESPL1, ADH1C, TGFB1, CENPX, HS2ST1, NUP85, VPS72, TRIM28, LGALS13, TMEM106C,
CPVL, CA9, RMI1, GEMIN2, SNRPA, CRIP2, CDT1, CHEK2, DEPDC1, CBR4, CBX3, SLC3A1, B3GNT1, MAD2L1, POLD2, SPAG5, ZDHHC4, KRT1, PXMP2, PLA2G2A, DHCR24, SLC6A8, NQO2, CDCA8, RGS5,
GPX2, GGH, HADHA, ABCB6, HMGN2, ITGAE, SNRNP25, NCAPG2, HDAC6, FANCG, CIRBP, HPF1, HAUS7, PARPBP, COQ2, SREBF1, NCAPG, DHCR7, SORBS3, MYH10, HSD11B1, TMEM39B, DHFR, FBXO5, CENPA,
AMD1, NRGN, STXBP2, CDC25C, GRP, CST3, ITGB3BP, PRC1, NCAPD2, APMAP, LGALS2, CBS, DPYSL3, MTHFD1, MAP2K6, COPS4, SERPINA7, SLC27A5, CBR3, UNG, FBL, SNRPB, AURKB, CLU, GATD3,
LAGE3, CDC45, GIPC2, TK1, NSG1, RUVBL1, MRPS27, ABCC4, SF3B3, NPTX2, THYN1, EIF1AY, PMCH, MAGEA12, CDC25B, LYL1, LMNB2, SUV39H1, GAMT, DEK, EXO1, RRM1, PRMT1, SHMT1, AOC3,
TMEM158, STMN1, TBXAS1, HMBS, POLA2, ADISSP, PRIM1, POLD1, SIVA1, CENPB, UGT2A3, KLHDC3, PPA2, MAP3K5, KIF11, YWHAE, HMGB3, PCGF2, NEK2, ATP5F1D, KDM1A, FADS1, ESD, DEAF1

Decreased expression (250):
IFI27, MX1, IFI44L, SSBP2, CXCL8, IFIT1, ISG15, HMOX1, CDKN1A, SERPINB2, KRT19, CYP1B1, HSPA1A, S100P, TFPI2, XIC, IFIT3, IFI6, IFI44, TIPARP, TRIM22, GPRC5A, TNFAIP3, HERC6, ISG20,
COG7, IRF9, BTG1, RAB9A, KLHL24, DDIT3, PLAU, ANXA1, S100A11, INHBA, CRYAB, G0S2, EGFL6, RELB, GABARAPL1, CHAC1, H2BC12, RRAGD, PPP1R15A, S100A10, RIPK2, DUSP5, BIK, IRF7, IL1B,
JMJD1C, RHOBTB3, SFRP4, PMAIP1, TACSTD2, OAS2, ZMAT3, RSAD2, BIRC3, CPM, TSPAN1, TNFSF10, KLK10, EGR1, H2AC6, ASS1, ATF3, PLK2, PENK, GABRP, LGALS3, ALDH7A1, CRABP2, CYP4B1, CCNG2,
RFTN1, FXYD3, IFIH1, HLA-B, ISLR, ALOX5AP, METRN, SAMD9, RALA, TUBB2A, EMP1, SOX4, GADD45A, DNAJB2, GALNT3, SAT1, XAF1, MVP, ARMCX1, WASL, DNAJB9, GPNMB, IL6, MAP1LC3B, CSTA,
TENT5A, TGFBI, NT5E, CNTN1, RBMS1, GLRX, MAP9, STK26, IFIT2, LAMC2, PEG10, ZBTB10, ASNS, OPTN, RRAGC, GULP1, GRN, FN1, GPR137B, NEAT1, CLDN7, DEFB1, IGF2R, PSMB8, CALB1,
ARHGEF2, SERINC5, TCTA, KRT7, TAOK3, SPATS2L, NPC1, PLAUR, DENND1B, GPM6B, FGF1, CUX1, CCL20, S100A14, RCBTB2, RAB11FIP1, HERPUD1, P4HA2, FMOD, CXCL5, IER5, SP100, SERPINB1, TNFRSF10B, ALDH1A3,
ANXA2P2, LPXN, RIGI, USP18, MMP7, YBX3, HLA-F, KDM5A, MAFF, LAMB1, PCSK5, BACH2, IL1A, MGLL, MSMB, DUSP10, PLAAT3, MEG3, ANK2, ZNF394, RGCC, TAP1, SLC2A10, TMEM100, FEM1C,
MBNL2, VAMP1, HLA-A, NRCAM, CFB, SQSTM1, EIF2AK3, HSPA6, SLC30A1, FOSL2, WASHC4, UBE2H, CSRP3, LHFPL2, LITAF, NEU1, CNOT4, DEPTOR, FNDC3B, IRS2, ARID4B, NCF2, PTN, STC2, UBE2L6,
STAT1, OAS1, GRAMD2B, TSPAN31, SCGB2A1, SERTAD2, KLF6, STC1, KLK11, WSB1, FKBP11, MIR22HG, ECM1, OAS3, PIK3CA, EYA2, GALNT7, LAMP3, JAK1, ELF1, LCN2, IRF1, CTSL, KRT23, SCPEP1,
FOXO1, MAL, CARMIL1, STK17A, VGLL4, PELI1, INPP4B, GADD45B, BAMBI, CD9, ABHD4, GARS1, REL, TNIP1, BPGM, RND1, PARP12, CLDN10, PLCB1, SMURF2, RIOK3, PHLDA1, STAM, GSN, N4BP1
